Set: LJP006 A549 24H-NVP-TAE684-0.12
Species: Homo sapiens
Database: Enrichr library LINCS L1000 Chem Pert
Set type: genes differentially expressed after treatment with a drug or compound
Resource: https://clue.io/

Up-regulated or higher (51):
- AGR2 (anterior gradient 2, protein disulphide isomerase family member)
- ANK3 (ankyrin 3)
- ANXA1 (annexin A1)
- APLP2 (amyloid beta precursor like protein 2)
- ARMCX1 (armadillo repeat containing X-linked 1)
- ATP1A2 (ATPase Na+/K+ transporting subunit alpha 2)
- ATP9A (ATPase phospholipid transporting 9A)
- BCL6 (BCL6 transcription repressor)
- C6orf62 (chromosome 6 open reading frame 62)
- CA12 (carbonic anhydrase 12)
- CCDC92 (coiled-coil domain containing 92)
- CCNG2 (cyclin G2)
- CHGB (chromogranin B)
- CXCL5 (C-X-C motif chemokine ligand 5)
- DDX17 (DEAD-box helicase 17)
- DUSP4 (dual specificity phosphatase 4)
- DUSP6 (dual specificity phosphatase 6)
- EGFR (epidermal growth factor receptor)
- ERGIC3 (ERGIC and golgi 3)
- FABP4 (fatty acid binding protein 4)
- FOXO4 (forkhead box O4)
- GJA1 (gap junction protein alpha 1)
- INHBB (inhibin subunit beta B)
- KCNJ16 (potassium inwardly rectifying channel subfamily J member 16)
- LGR4 (leucine rich repeat containing G protein-coupled receptor 4)
- LXN (latexin)
- MMP1 (matrix metallopeptidase 1)
- MPDZ (multiple PDZ domain crumbs cell polarity complex component)
- NEFL (neurofilament light chain)
- NEFM (neurofilament medium chain)
- NFIB (nuclear factor I B)
- NPTX2 (neuronal pentraxin 2)
- P4HTM (prolyl 4-hydroxylase, transmembrane)
- PLCB4 (phospholipase C beta 4)
- PNMA2 (PNMA family member 2)
- PON2 (paraoxonase 2)
- PTPRO (protein tyrosine phosphatase receptor type O)
- RGS5 (regulator of G protein signaling 5)
- RPS11 (ribosomal protein S11)
- SAMD4A (sterile alpha motif domain containing 4A)
- SEC14L1 (SEC14 like lipid binding 1)
- SH3BGRL (SH3 domain binding glutamate rich protein like)
- SNAP25 (synaptosome associated protein 25)
- TFF1 (trefoil factor 1)
- TFPI (tissue factor pathway inhibitor)
- TFPI2 (tissue factor pathway inhibitor 2)
- TM4SF4 (transmembrane 4 L six family member 4)
- TMEM50A (transmembrane protein 50A)
- TMT1A (thiol methyltransferase 1A)
- XPNPEP1 (X-prolyl aminopeptidase 1)
- YPEL5 (yippee like 5)

Down-regulated or lower (42):
- HLA-DRA (major histocompatibility complex, class II, DR alpha)
- HLA-DQA1 (major histocompatibility complex, class II, DQ alpha 1)
- JCHAIN (joining chain of multimeric IgA and IgM)
- IGL (immunoglobulin lambda locus)
- COL9A3 (collagen type IX alpha 3 chain)
- YARS1 (tyrosyl-tRNA synthetase 1)
- AUTS2 (activator of transcription and developmental regulator AUTS2)
- PCK2 (phosphoenolpyruvate carboxykinase 2, mitochondrial)
- MMP9 (matrix metallopeptidase 9)
- IL7R (interleukin 7 receptor)
- COL3A1 (collagen type III alpha 1 chain)
- MFAP4 (microfibril associated protein 4)
- BLNK (B cell linker)
- SSBP2 (single stranded DNA binding protein 2)
- PRAME (PRAME nuclear receptor transcriptional regulator)
- COL1A2 (collagen type I alpha 2 chain)
- PSAT1 (phosphoserine aminotransferase 1)
- COL16A1 (collagen type XVI alpha 1 chain)
- MYLK (myosin light chain kinase)
- GPNMB (glycoprotein nmb)
- LCN2 (lipocalin 2)
- PFN2 (profilin 2)
- COL5A1 (collagen type V alpha 1 chain)
- SERPINE2 (serpin family E member 2)
- CD74 (CD74 molecule)
- LTF (lactotransferrin)
- LEF1 (lymphoid enhancer binding factor 1)
- USP6NL (USP6 N-terminal like)
- AEBP1 (AE binding protein 1)
- ABHD6 (abhydrolase domain containing 6, acylglycerol lipase)
- MUC16 (mucin 16, cell surface associated)
- CRISP3 (cysteine rich secretory protein 3)
- MXRA5 (matrix remodeling associated 5)
- LGR5 (leucine rich repeat containing G protein-coupled receptor 5)
- PDGFRA (platelet derived growth factor receptor alpha)
- PHGDH (phosphoglycerate dehydrogenase)
- MOCOS (molybdenum cofactor sulfurase)
- MAN1A1 (mannosidase alpha class 1A member 1)
- LYZ (lysozyme)
- ODC1 (ornithine decarboxylase 1)
- DKK1 (dickkopf Wnt signaling pathway inhibitor 1)
- PITX1 (paired like homeodomain 1)
